OTX-015
Homo sapiens, Enrichr library LINCS L1000 Chem Pert Consensus Sigs

Set type: genes differentially expressed after treatment with a drug or compound
Resource: https://maayanlab.cloud/sigcom-lincs/#/Download

Up-regulated or higher (240):
CDC25B, ALDH2, ATP2B1, UBR5, AK4, GNA11, CAV2, ANKRD11, TPM2, VAMP3, NACC2, ABCA5, THOC2, SNRNP25, BNIP3, UBE2A, RBM38, DNMT1, PPP1CC, SEMA3C, CD93, CA9, PCDH9, ZNF331, PPIC,
LSS, SETBP1, MAPK1, SGMS1, CLIC3, TSC22D2, PSMD2, PDPK1, JAK1, CEMIP2, PNKP, INSIG1, STUB1, LMNA, CIRBP, AHCYL2, DYRK3, MYH10, PRDX1, FBXO21, GINS2, ADM, SLC25A4, FGA, TPST2,
DPP8, MYCBP2, SAT1, SIK1, DDX3Y, NR4A1, ZFP36, GPRC5A, FNBP1, G3BP1, MOXD1, KDM5D, ZCCHC14, CREB1, ENAH, AKR7A3, TFAP2A, STAT1, CCNE2, TUFT1, AKR7A2, IFI6, DMBT1, S100A7, STXBP1,
BRD2, GNB5, CA2, USP20, TAF10, CDKN1A, RTN3, LGMN, SERPINB1, IMPDH2, PRKAR2B, TFRC, C4BPA, MTERF3, PCYOX1, MATN2, BRD4, SKP1, EIF4A3, FOSB, EIF4G3, THBD, LRBA, VCL, CSPG5,
CADM1, SPINK2, CYBA, ALB, CYB5R1, ATAD2, DIABLO, CDK1, FBP1, TBX2, HAT1, TUBB2B, CASP3, DLD, RRP1B, TUBB2A, NUDCD3, UBE3C, ATP2A3, TIMELESS, SRPK2, ADI1, EFNB2, FABP4, BNIP3L,
DSP, TUBG1, PBX3, PLK2, MEA1, APOH, HACD2, CTR9, FGFR3, SURF1, ORM1, PCDH17, RIC8A, KCTD5, TEX2, DAG1, EIF1AY, ACOT9, USP9X, NRIP1, PSMC2, DCXR, PAPSS1, SPOCK2, TAX1BP3,
DAPK1, TUBB4B, LRPAP1, WASHC4, POLR2L, TSEN34, AFP, PIPOX, AACS, TSPAN3, GSTZ1, PTP4A1, COL4A5, HSD17B12, RABGAP1, DLC1, KIF2C, PRPF4, MARCKSL1, CTSK, HERC1, DCAF10, RRAS2, GJA1, EPHA4,
MAP3K3, SERPINA3, RLF, FAM50A, ROBO1, RPS4Y1, AMIGO2, GADD45B, PEG10, FTH1, AKIRIN1, PABPC4, PCCB, SERBP1, GSTM3, PLXNC1, TIGAR, PPP1R3C, ETV5, KLF10, HSDL2, TRPS1, RRM2, HLTF, LAMP3,
NCOA3, LAP3, APOC1, CTPS1, TUBB3, CD9, LAGE3, RCOR1, MED13, ODC1, RSRP1, ACSL3, G6PD, NOTCH1, KPNA2, TSG101, AGT, PEG3, SLBP, MMP12, GTPBP1, CHD4, CALCA, RUBCN, CHI3L1,
PLS3, SIRT3, LYZ, PRKDC, SESN1, ASCL1, TRIB2, FZD7, WDR47, IER5, CCDC92, SMARCA1, ATF5, PYGL, ATP5IF1

Down-regulated or lower (247):
ABHD4, ACAA2, ACSL5, ADGRE5, ADORA2B, AHNAK, ALDH1A1, ALDH1A3, ALDH3A1, ANPEP, ANXA1, ANXA11, APOBEC3B, APOD, AQP3, ARHGEF2, ARL6IP5, ASNS, ATF1, AXL, AZGP1, AZU1, BDH2, C1R, CA12,
CAPN2, CASP4, CCL2, CCL20, CCN3, CCNB1IP1, CD69, CD96, CEACAM5, CEACAM6, CFLAR, CHAC1, CHP1, CLDN4, CLDN8, CLEC11A, COBL, COCH, COL4A2, CP, CRYBG1, CRYZ, CST3, CSTA, CTSL,
CXCL1, CXCL14, CXCL3, CXCL5, CXCL6, CXCL8, CYP1A2, DACH1, DCLK1, DECR1, DHRS7, DYNLRB1, ECH1, ECHDC2, ECM1, EDN1, EGFL6, ELANE, ELOVL6, EMP3, ENPEP, EPCAM, EXPH5, FABP6, FAH,
FAM13A, FBL, FHL2, FKBP11, FMOD, FOSL1, FOXO4, FXYD5, GABRP, GALNT12, GBP2, GLRX, GNPDA1, GOLM1, GPR171, GTF2IRD1, GULP1, GYPC, HDGF, HERC6, HERPUD1, HMGA2, HMOX1, HOXB2, HOXB6,
HOXB7, HOXC6, HSPB1, HTATIP2, IFIT3, IFIT5, IFRD2, IFT57, IGF1, IGFBP4, IL1B, INHBA, IRS2, ITK, JADE2, KCNS3, KRT18, KRT19, LGR5, LOX, LPAR1, LPAR6, LPGAT1, LRRC41, LSM5,
LTBR, LY6E, MAFB, MAGEA12, MAGEA3, MAGEA6, MAGOH, MAL, MAPK13, MFAP2, MLLT11, MLPH, MMP14, MMP7, MOK, MPO, MS4A3, MSLN, MT1E, MT1F, MT1G, MT1H, MT1HL1, MT2A, MUC4,
MYOF, NDRG2, NDUFAF4, NETO2, NME4, NME7, NMI, NUCB2, NUPR1, OLFM4, OLFML3, PARP2, PCBD1, PCGF1, PCOLCE, PDIA3, PDK4, PDLIM2, PERP, PHGDH, PLAAT3, PLAAT4, PLAC8, PLBD1, PLIN2,
PLK1, PLP2, PLPP2, POGLUT2, POLE2, PROCR, PRSS8, PSMB8, PSMB9, PTER, PTGER2, PTGES, PYCR1, RAB13, RAP1GAP, RASGRP1, RNASE2, RND3, RPIA, RTN1, S100A11, S100P, SCD5, SCEL, SCGB1D2,
SCP2, SERPINA1, SERPINB2, SERPING1, SGCE, SLC27A2, SLC2A10, SLC39A14, SLC3A1, SLC44A4, SLC7A11, SMAGP, SNRPB2, SORBS2, SORBS3, SORD, SORL1, SPINT1, SPOCK1, SPR, SPRY2, ST6GAL1, STAT6, STEAP1, TARP,
TFPI2, TMEM109, TMPRSS2, TPBG, TRAM1, TRIB3, TSC22D3, TSKU, TSPAN4, TSPO, TSPOAP1, UBE2L6, UGT8, VAMP8, VCAN, VDR, WFDC2, XBP1, ZNF43, ZNF586, ZNF83, ZNF91
